Gene set: Doxycycline (monohydrate)_A498
Species: Homo sapiens
Database: Harmonizome dataset Tahoe Therapeutics Tahoe 100M Perturbation Atlas
Description: Doxycycline (monohydrate) perturbation in A498 cell line (Tahoe Therapeutics)
Set type: drug perturbation
Association: gene-drug perturbation associations by differential expression of gene following drug perturbation
Measurement: gene expression by RNA-seq

Increased expression (100):
CSF1 SERPINE1 POTEF MYH9 TOP2A ZFP36L1 NRP2 FNDC3B FTH1 MSN SP3 NFKBIA ARHGAP26 P3H2 ARRDC3 DENND2B TNRC6A STOM ADAM17 YWHAQ B4GALT5 METTL15 SPARC ELF3 DYRK1A
TNIP1 EML4 PTEN DIAPH3 CKAP5 FLNA KCTD3 TPM3 SLC7A5 WDFY3 CBX5 KDM6A IRS2 UGCG DNAJB6 ACSL3 UACA NLGN1 FOSL2 AGFG1 IQGAP3 CPEB2 CASC3 ANKRD10 ARHGEF12
CNOT6L LRRFIP2 CAPRIN1 RAD23B NFIX AKAP13 CAAP1 SRPK2 TBC1D5 HYCC2 TBL1XR1 RYK LRCH1 CEP170 DAPK1 OSBPL3 MANBA ITGAV CENPE LENG8 LPCAT1 USP12 GPRC5A PHIP RPL3
NCOR1 NUDCD3 IGFN1 SKAP2 KHDC4 MBNL2 ANPEP CEP55 POLR2B ARF3 RNF145 PHC3 CPAP NCAPG2 RALB EPB41L2 MAST2 TNS1 HUWE1 ZNF706 TBC1D12 KDM1A RPL21 RSRC1 ELK4

Decreased expression (100):
HSPA5 VIM IGFBP3 HSP90B1 FRMD4A GAPDH FTL TPT1 TMSB10 ASPH EIF1 HLA-B EXT1 VCL TFPI2 RPS6 YWHAZ CANX AKR1B1 PLIN2 PRRC2C RPS8 TFPI UBC MAP1B
RND3 RRBP1 CXCL8 AHNAK SDCBP B2M RAI14 RABGEF1 GPC6 ZSWIM6 CALR HM13 GFPT1 ANXA2 HSPB1 PDIA3 GOLGB1 RPL23 RPS24 MTDH PALM2AKAP2 ABL2 RPL26 RPL34 NAMPT
ARL4C RPL19 S100A10 MORF4L2 SQSTM1 PARP14 HSPD1 TPM4 RPL31 RPL7 SP100 IQGAP1 RPLP1 RPL12 ACTG1 KCNMA1 KPNB1 HLA-E RPS27A CAVIN1 SEC31A SERPINE2 STK17A PALLD FUS
ARPC2 NDRG1 P4HA2 RPL35A UBE2H PDIA4 CP RAB1A PTMA CHCHD2 TKT KYNU PPIB RPL37A ARF1 CALD1 COPB1 RSL1D1 RPL8 GARS1 HSP90AA1 FAM107B S100A6 RPS4X TAX1BP1
